Set: CRCGN009_HEPG2_24H:B14
Species: Homo sapiens
Database: Harmonizome dataset Carcinogenome Chemical Perturbation Carcinogenicity Signatures
Description: 2,4-dichlorophenoxyacetic acid 20.0 um perturbation at 24 h in HEPG2 (Carcinogenome)
Set type: small molecule perturbation
Association: gene-small molecule perturbation associations by differential expression of gene following small molecule perturbation
Measurement: gene expression by L1000 assay

Increased expression (30):
- RPP38 (ribonuclease P/MRP subunit p38)
- CHMP6 (charged multivesicular body protein 6)
- MLLT11 (MLLT11 transcription factor 7 cofactor)
- ANO1 (anoctamin 1)
- CLPX (caseinolytic mitochondrial matrix peptidase chaperone subunit X)
- MYLK (myosin light chain kinase)
- TAC4 (tachykinin precursor 4)
- INPP4B (inositol polyphosphate-4-phosphatase type II B)
- CYCS (cytochrome c, somatic)
- RRS1 (regulator of ribosome synthesis 1)
- CARMIL1 (capping protein regulator and myosin 1 linker 1)
- RAB11FIP1 (RAB11 family interacting protein 1)
- CHEK2 (checkpoint kinase 2)
- CXCL2 (C-X-C motif chemokine ligand 2)
- PPARG (peroxisome proliferator activated receptor gamma)
- TIAM1 (TIAM Rac1 associated GEF 1)
- NOTCH1 (notch receptor 1)
- TBP (TATA-box binding protein)
- CASP2 (caspase 2)
- PCDHB11 (protocadherin beta 11)
- HYOU1 (hypoxia up-regulated 1)
- JADE2 (jade family PHD finger 2)
- ABHD6 (abhydrolase domain containing 6, acylglycerol lipase)
- CLUH (CLUH binding protein of NUMT mRNA)
- CCNF (cyclin F)
- LOC122526780 (uncharacterized LOC122526780)
- MAGEB2 (MAGE family member B2)
- NT5DC3 (5'-nucleotidase domain containing 3)
- STXBP2 (syntaxin binding protein 2)
- MAMLD1 (mastermind like domain containing 1)

Decreased expression (24):
- PCNA (proliferating cell nuclear antigen)
- ST6GALNAC2 (ST6 N-acetylgalactosaminide alpha-2,6-sialyltransferase 2)
- CTSD (cathepsin D)
- PCCB (propionyl-CoA carboxylase subunit beta)
- TLCD3A (TLC domain containing 3A)
- FIS1 (fission, mitochondrial 1)
- CCNB2 (cyclin B2)
- HSD17B11 (hydroxysteroid 17-beta dehydrogenase 11)
- UGDH (UDP-glucose 6-dehydrogenase)
- DSG2 (desmoglein 2)
- COG4 (component of oligomeric golgi complex 4)
- SLC35F2 (solute carrier family 35 member F2)
- CLTB (clathrin light chain B)
- CCNB1 (cyclin B1)
- IARS2 (isoleucyl-tRNA synthetase 2, mitochondrial)
- DHRS7 (dehydrogenase/reductase 7)
- IFRD2 (interferon related developmental regulator 2)
- RFC2 (replication factor C subunit 2)
- HSPA8 (heat shock protein family A (Hsp70) member 8)
- SKIC3 (SKI3 subunit of superkiller complex)
- STAP2 (signal transducing adaptor family member 2)
- TXNDC9 (thioredoxin domain containing 9)
- TBCA (tubulin folding cofactor A)
- TM9SF3 (transmembrane 9 superfamily member 3)
